vitamin c mus musculus gpl6246 gse19378 chdir
Mus musculus, Enrichr library Drug Perturbations from GEO 2014

Study: GSE19378
Set type: genes differentially expressed after treatment with a drug or compound
Resource: http://www.ncbi.nlm.nih.gov/geo/

Up-regulated or higher (215):
Klk11 Rhox9 Timm21 Cers3 Ackr5 As3mt S100a14 Ppif Lce3c Mzb1 Catsperg1 Inpp5d Krt18 E330020D12Rik Zdhhc23 Rdh16 Vma22 Chi3l1 Atp8b1 Esrrb Scnn1a Plbd1 Ap1m2 Llgl2 Cdcp1
Arhgap8 Csta1 4930449I24Rik Bcl2l14 Dppa2 Tlr2 Olfr908 Pecam1 Rpl39l Muc1 Fam169a Sectm1a Zfp534 Syngap1 Aldh3b3 Rhox6 Asprv1 Acp7 Zfp600 Mdk Serpinb9e Tmem45b Amt Pof1b Grhl2
H2-T5 Krt17 Magea5 Or5b21 Chrna9 Coxfa4l3 Slc6a14 Tstd2 Crybg2 Vwa3b Tgm1 Klk13 Elf5 B3galt2 Ephx2 Htra4 Nqo1 Utf1 Gm10375 Lgals3 Cyp11a1 4930447C04Rik Tpd52 2310007H11Rik Klk14
Cldn4 Baiap2l1 Gipc2 Qpct Clec2g Lgals9 Dnmt3l Nanog Or2a56 Gsdma Acer1 Calml3 Ttc39a Myl7 Sox2 Gm5622 Cfap70 Slc26a9 Ca5b Mep1b Kyat3 Atp1b1 Piwil2 Trdn Or10x4
Cldn7 Tacstd2 Sprr1a Ovol1 Ifi208 Arhgap32 Aldh3b2 Or9g4b Rbm47 Prss22 Sdr9c7 Dpp3 Trim29 Ano9 Atf7ip2 Styxl2 Clec4a1 Dppa4 Vmn1r41 Hint3 Nlrc4 Slc38a4 Gpa33 Gpx2 Epgn
Cd38 Mylpf Gpr179 Dppa5a Serpina1c H60b Clec2i Dimt1 Gpnmb Tmprss12 Lrrc9 Spta1 Rab25 Aldh1a3 Kng2 Tfcp2l1 Dmrtc1b Tmc3 Celf3 Ccnb1ip1 Serpina1e Plk3 Morc1 Or12e13 Xlr3b
Gjb5 Krt1 Cybb Alox12b Tmtc2 Gramd1b Slc23a1 Prom2 Elmod1 Phf11d Platr8 Rps4l Cxcl16 Folr1 Mrgprb2 Hook1 Tbx20 Glrx Or13p3 Tdrd12 Serpina3m AI661453 Epha1 Nectin4 Ceacam2
Slfn3 Klk6 Krtdap Bex1 Acot1 Ppl Akr1c18 Acsbg3 Arl14epl Dnah8 Hsd17b2 Itgb6 Or3a1c Slc12a8 Mageb16-ps1 Wfdc15a Cgn Cthrc1 Septin1 Cldn6 Adgrg1 M1ap Ankrd45 Gstp1 Ca2
Nipal2 Acp5 Rab15 Capsl Anxa9 Sptbn2 Or51f5 Gata2 Spata31e3 Slc6a1 Slc44a4 Arg1 Alox15 Zfp459 Slc27a2

Down-regulated or lower (233):
Tcl1b4, Stum, Maf, Ctsa, Fbln5, Cnn1, Apcdd1, Zfp551, Bcl2, Fez1, Tubb3, Pard6g, Cyp2j6, Plod1, Rgs4, Tdpoz8, Ece1, Eno3, Slc41a2, Abat, Gbp9, Map2k6, Oas1f, Sox4, Or4c115,
Ddr2, Or52h9, Fcgrt, Fggy, Adamts9, Psmb11, Ces2g, Cox20, Wls, Lipa, Axl, Ppp3cc, Tmem35a, Esr1, Mthfd1, Sulf1, Hes6, Prelp, Iqgap2, Loricrin, Tagln, Mcc, Csnk2a2ip, Ccr1l1, Il1bos,
Klrb1f, Antxr1, Ifitm6, Aspn, Sptssb, Nthl1, Or5w1, Igfbp7, Scara5, Zcchc17, Gpha2, Ahnak2, Trh, Acat1, Efna3, Tgfb2, Hmga1, Hoxc5, Tpm1, Sfrp4, Ifit3b, Postn, Emp3, P4ha1, Eif5a2,
Pcdh19, Wfdc6a, Thap2, Cnn3, Slc7a14, Katnal1, Dkk3, Cdh11, Nynrin, Pate11, Fzd3, Mrgpra9, Trpv4, Septin10, Pxmp4, Dglucy, Tmem176b, Golim4, Pdk2, Meis2, Slc22a15, Elf4, Ehd3, Sprr2b, Gm10409,
Abca1, Scube3, Fstl1, Gzme, Ighm, Prss23, Fbln2, Selenbp2, Akt3, Acer3, Mt4, Bnip3, Sypl2, Lpar4, Zc3h12c, Myom1, Svep1, Serpinb1a, Boc, Tmem176a, Ccnd2, Tll1, Foxd1, Gfra2, P3h1,
Ankrd1, Lox, Prom1, P4ha2, Klhdc1, Nr1d1, Ncam1, A130014H13Rik, Krtap10-10, Cpne2, Zc3h6, Prickle2, Pde8b, P3h2, Slit3, STXBP3A, Mpdz, Arhgef25, Egr2, Ogn, Calcrl, Nat8, Sos2, Akr1c14, Zfp1000,
Vim, Heg1, Mkx, Rnf19a, Cyp2d40, Rasa4, Itga11, Gml, Maoa, Rnf13, Selenon, Cd53, Med4, 1700066M21Rik, Pdgfra, Dpysl3, Zeb1, Igf1r, Foxc1, Nrp1, Loxl2, Evc, Vldlr, Arsb, Emx2,
Efhd1, Cyp2s1, Usp18, Rnd3, Fbln1, Fibin, Snai2, Galnt18, St8sia5, AI987944, Pcdhb11, Lfng, Id4, Myb, Tbc1d12, Lix1l, Zfp189, Kdm7a, Abca5, Ror1, Cnn2, Mmp9, Tcim, Thbs1, Cdh13,
Palmd, Timp3, Adamts5, Frzb, Ltbp1, Dzip1l, Etv6, P2ry10b, Actg2, Cald1, Ssbp2, Them5, Ccdc121rt3, Fut2, Msantd1, Pop1, Rpl18a, Nudcd3, Hsd3b3, Pcdh18, Col5a2, Ccdc80, 4933431E20Rik, Nuak1, Mettl23,
Slc2a6, Cdk6, Nmnat2, Tac2, Cemip, Acta2, Cacna2d1, Samd14
